# Pitavastatin (Calcium)_hTERT-HPNE

Organism: Homo sapiens
Source: Harmonizome dataset Tahoe Therapeutics Tahoe 100M Perturbation Atlas
Set type: drug perturbation
Association: gene-drug perturbation associations by differential expression of gene following drug perturbation
Measurement: gene expression by RNA-seq

Pitavastatin (Calcium) perturbation in hTERT-HPNE cell line (Tahoe Therapeutics)

Increased expression (100):
MYH9 HSP90AB1 GBE1 FAM13A SPAG9 NDRG1 STC1 NAMPT SOD2 ATP2B1 TPM3 ERO1A NUP58 CHD1 HELZ SLC2A3 JARID2 ESYT2 GOLGA4 SNX9 ANXA5 RBPJ FNDC3B KLF6 MEIS1
USP3 KDM3A AKAP13 RNF145 RAB8B DAB2 NCKAP1 UBR5 HSPA8 ELL2 ADAM17 ATP2B4 TIMP3 PICALM APOLD1 CXCL3 UGCG ARHGAP21 HNRNPA1 HIF1A COG5 RPL3 FMNL2 EIF4A1 ITPRID2
PABPC1 PPP1R15A DSCAM CSDE1 RAI1 DDIT4 RND3 RHOA HIPK2 SFXN1 YBX3 EZR HILPDA CAMTA1 CCNY RYBP LCORL COPA EEF2 VMP1 MMAB PDGFC PHC3 NBAS MXI1
KMT2E WAC HOOK2 ANLN MSI2 UBA6 AXL TNIP1 PRRC2C NFE2L1 KLC1 TM9SF3 ADM MAP4K5 FBXO42 SUCO EIF2AK3 KMT2A XPO1 RHOB ACSL3 PIK3C2A GARS1 SLC6A6 OGA

Decreased expression (100):
COL1A1 AKAP12 NALF1 GAPDH VIM HMGA2 COL6A3 FN1 HLA-B SERPINE1 MYO10 PAPPA ADGRB3 TPT1 PRKG1 ASPH PITPNC1 ADAMTS12 ACTG1 COL6A2 VCL CAVIN1 OXR1 COL6A1 CDH13
NAV1 ADAMTS6 LIMS1 COL1A2 GREM1 FRMD4A PDE3A SIPA1L3 SPARC TFPI2 AGAP1 GLIS3 MAGI2 SEMA5A RAI14 SGIP1 HSPA5 UACA ANTXR2 INHBA SASH1 ABI3BP RPS6 OSMR TPM4
TIMP1 TMSB10 RFX8 DCBLD2 RPL35A MMP1 LPP ARHGAP22 MAML3 B2M MACF1 MAP4K4 IGF2 CALD1 GNB1 POTEF EGFR TMEM158 MAML2 EMP1 SAMD3 VCAN DIAPH2 RPS8 IMMP2L
RBMS3 TFPI SMYD3 PARD3 CCND1 COL4A2 RPL38 AHNAK COL3A1 HLA-A RSU1 PRSS23 ZSWIM6 MBD5 RPS24 INTS6 RPL31 RPL34 PRR16 AEBP2 ZC3HAV1 POLR2A SEPTIN9 CCDC102B MCL1
